Organism: Homo sapiens
Source: Enrichr library LINCS L1000 Chem Pert
Set type: genes differentially expressed after treatment with a drug or compound
Resource: https://clue.io/

Up-regulated or higher (79):
ABCE1, AFF1, ALPK1, ANGPT2, ARHGAP33, ASB4, ATP2B2, ATP2B3, ATXN2L, BTD, CACTIN, CAPN9, CASP1, CBLL1, CCDC91, CCHCR1, CD40, CDKN2A, CILP, CLCN4, CLN8, CNOT3, CNOT8, COPE, COX7C,
DCAF6, DLEC1, EID1, ESR1, FBXO24, FN1, GHR, GLO1, HEBP1, HLF, HLTF, HNRNPA3, HUS1, IFI44L, INF2, ITGA10, ITGB3, ITIH4, JMJD7, JUN, KDM4A, KIF22, KLF3-AS1, LAMC3, LDB1,
MAGOHB, MICOS10P1, NR0B1, NR0B2, NR2F6, NR4A3, NRSN2, NRTN, OGT, OR10J1, PHC1, PMP22, PNLIPRP2, PRPF18, RARB, RTN3, SEC63, SHTN1, SUV39H1, TBC1D9B, TCP10L3, TEF, TGM2, TM4SF1, TP53AIP1,
UBE2C, WNT7A, WSB2, ZNF148

Down-regulated or lower (79):
- ACTA2 (actin alpha 2, smooth muscle)
- ADAMTS12 (ADAM metallopeptidase with thrombospondin type 1 motif 12)
- AMDHD2 (amidohydrolase domain containing 2)
- ANGPTL2 (angiopoietin like 2)
- APOC1 (apolipoprotein C1)
- APP (amyloid beta precursor protein)
- ARHGEF40 (Rho guanine nucleotide exchange factor 40)
- ARPP19 (cAMP regulated phosphoprotein 19)
- ASB1 (ankyrin repeat and SOCS box containing 1)
- ASMT (acetylserotonin O-methyltransferase)
- BAD (BCL2 associated agonist of cell death)
- BATF (basic leucine zipper ATF-like transcription factor)
- BCR (BCR activator of RhoGEF and GTPase)
- BHMT (betaine--homocysteine S-methyltransferase)
- CACNA2D2 (calcium voltage-gated channel auxiliary subunit alpha2delta 2)
- CAMSAP1 (calmodulin regulated spectrin associated protein 1)
- CAPNS1 (calpain small subunit 1)
- CAPRIN1 (cell cycle associated protein 1)
- CELF2 (CUGBP Elav-like family member 2)
- CHIC2 (cysteine rich hydrophobic domain 2)
- CHRNG (cholinergic receptor nicotinic gamma subunit)
- CIAO3 (cytosolic iron-sulfur assembly component 3)
- CLASRP (CLK4 associating serine/arginine rich protein)
- CLXN (calaxin)
- CNTNAP2 (contactin associated protein 2)
- COL6A1 (collagen type VI alpha 1 chain)
- COQ8A (coenzyme Q8A)
- CREB1 (cAMP responsive element binding protein 1)
- CRHR1 (corticotropin releasing hormone receptor 1)
- CROCC (ciliary rootlet coiled-coil, rootletin)
- CSTF2T (cleavage stimulation factor subunit 2 tau variant)
- CTSD (cathepsin D)
- CYLD (CYLD lysine 63 deubiquitinase)
- DMAC2L (distal membrane arm assembly component 2 like)
- DNM1 (dynamin 1)
- DSG2 (desmoglein 2)
- DUS1L (dihydrouridine synthase 1 like)
- EED (embryonic ectoderm development)
- EML3 (EMAP like 3)
- ESR1 (estrogen receptor 1)
- FAM32A (family with sequence similarity 32 member A)
- FDFT1 (farnesyl-diphosphate farnesyltransferase 1)
- FGF6 (fibroblast growth factor 6)
- FKBP4 (FKBP prolyl isomerase 4)
- FLAD1 (flavin adenine dinucleotide synthetase 1)
- FNBP1 (formin binding protein 1)
- FOXF1 (forkhead box F1)
- FTSJ1 (FtsJ RNA 2'-O-methyltransferase 1)
- FUT3 (fucosyltransferase 3 (Lewis blood group))
- FXYD3 (FXYD domain containing ion transport regulator 3)
- GZMA (granzyme A)
- HADH (hydroxyacyl-CoA dehydrogenase)
- HIF1AN (hypoxia inducible factor 1 subunit alpha inhibitor)
- HROB (homologous recombination factor with OB-fold)
- IL4R (interleukin 4 receptor)
- JADE2 (jade family PHD finger 2)
- KAT6A (lysine acetyltransferase 6A)
- KCNF1 (potassium voltage-gated channel modifier subfamily F member 1)
- KLHL21 (kelch like family member 21)
- MAP2K5 (mitogen-activated protein kinase kinase 5)
- METRN (meteorin, glial cell differentiation regulator)
- NNT (nicotinamide nucleotide transhydrogenase)
- NPRL2 (NPR2 like, GATOR1 complex subunit)
- NRG1 (neuregulin 1)
- NUP93 (nucleoporin 93)
- PLSCR3 (phospholipid scramblase 3)
- PPP2R5B (protein phosphatase 2 regulatory subunit B'beta)
- PSME2 (proteasome activator subunit 2)
- RALA (RAS like proto-oncogene A)
- SGCB (sarcoglycan beta)
- SKIC2 (SKI2 subunit of superkiller complex)
- SLC30A3 (solute carrier family 30 member 3)
- SORBS3 (sorbin and SH3 domain containing 3)
- STAT5B (signal transducer and activator of transcription 5B)
- TCERG1 (transcription elongation regulator 1)
- TMCO1 (transmembrane and coiled-coil domains 1)
- TSPAN3 (tetraspanin 3)
- TSR3 (TSR3 ribosome maturation factor)
- WASHC3 (WASH complex subunit 3)

Gene list: CPC016 HT29 6H-camptothecin-10.0
